Goserelin (acetate)_HCT15
Homo sapiens, Harmonizome dataset Tahoe Therapeutics Tahoe 100M Perturbation Atlas

Goserelin (acetate) perturbation in HCT15 cell line (Tahoe Therapeutics)

Set type: drug perturbation
Association: gene-drug perturbation associations by differential expression of gene following drug perturbation
Measurement: gene expression by RNA-seq

Increased expression (100):
GBE1, MYH9, ITGA2, SLC2A3, APLP2, AHNAK, EZR, EIF4G2, GOLGB1, LOC112694756, PLOD2, TMF1, PLAUR, MT2A, P4HA1, KTN1, FTL, PRELID2, PPP1R15A, HNRNPA2B1, HSPA8, ERRFI1, HIVEP2, EIF3A, RB1CC1,
TJP1, ANKRD12, DSPP, GAPDH, BNIP3L, HELZ, ZNF638, FNIP1, MACROD2, DSCAM, TXNIP, AKAP12, SPTAN1, EEF1A1, PICALM, WWC2, TAPBP, YEATS2, NR4A1, HDLBP, SEPTIN9, ITGB1, ARRDC3, RNF24, SUPT6H,
ZNF292, TPM3, YBX3, NEBL, MAP2K1, CD47, OGA, CNBP, RIOK3, PDIA4, ACIN1, AP2B1, SERINC1, JUN, PRKAR1A, ZC3H11A, RPS2, ABCA5, IQGAP1, BHLHE40, SHB, CORO1C, EIF2AK1, FAM13B, MATR3,
CDC73, SCAF8, ELF3, SH3GL1, TTC3, ANXA2, H1-4, PDE4D, EXOC6B, AFDN, CEP250, CDCP1, HUWE1, LDHA, BIRC3, CLU, MYL6, RAB1A, TRIO, BRD2, RALGAPA2, TLK1, H1-2, RAB3GAP1, ARL15

Decreased expression (100):
- PTMA (prothymosin alpha)
- HSP90AA1 (heat shock protein 90 alpha family class A member 1)
- FAT1 (FAT atypical cadherin 1)
- TPT1 (tumor protein, translationally-controlled 1)
- TMSB10 (thymosin beta 10)
- PKM (pyruvate kinase M1/2)
- NFAT5 (nuclear factor of activated T cells 5)
- RPL35A (ribosomal protein L35a)
- RPS24 (ribosomal protein S24)
- HSPD1 (heat shock protein family D (Hsp60) member 1)
- RPS8 (ribosomal protein S8)
- PABPC1 (poly(A) binding protein cytoplasmic 1)
- RPLP1 (ribosomal protein lateral stalk subunit P1)
- RAD51B (RAD51 paralog B)
- HSP90B1 (heat shock protein 90 beta family member 1)
- DLG1 (discs large MAGUK scaffold protein 1)
- RPS13 (ribosomal protein S13)
- ACTG1 (actin gamma 1)
- KPNB1 (karyopherin subunit beta 1)
- ENO1 (enolase 1)
- RPLP2 (ribosomal protein lateral stalk subunit P2)
- LDHB (lactate dehydrogenase B)
- HSPA5 (heat shock protein family A (Hsp70) member 5)
- PHLDA1 (pleckstrin homology like domain family A member 1)
- CCND1 (cyclin D1)
- BIRC6 (baculoviral IAP repeat containing 6)
- SERINC5 (serine incorporator 5)
- MKI67 (marker of proliferation Ki-67)
- P4HB (prolyl 4-hydroxylase subunit beta)
- GNAS (GNAS complex locus)
- RPS25 (ribosomal protein S25)
- CADPS (calcium dependent secretion activator)
- UBE2E2 (ubiquitin conjugating enzyme E2 E2)
- TUBA1B (tubulin alpha 1b)
- RPS6 (ribosomal protein S6)
- HMGB1 (high mobility group box 1)
- HMGA2 (high mobility group AT-hook 2)
- EGR1 (early growth response 1)
- S100A6 (S100 calcium binding protein A6)
- S100A9 (S100 calcium binding protein A9)
- RPL23 (ribosomal protein L23)
- RPL34 (ribosomal protein L34)
- FHIT (fragile histidine triad diadenosine triphosphatase)
- KRT18 (keratin 18)
- ZNRF3 (zinc and ring finger 3)
- GNB1 (G protein subunit beta 1)
- RPL7A (ribosomal protein L7a)
- PERP (p53 apoptosis effector related to PMP22)
- SCD (stearoyl-CoA desaturase)
- POTEF (POTE ankyrin domain family member F)
- MSI2 (musashi RNA binding protein 2)
- TPM4 (tropomyosin 4)
- HMGA1 (high mobility group AT-hook 1)
- RPS14 (ribosomal protein S14)
- RPL11 (ribosomal protein L11)
- TOP2A (DNA topoisomerase II alpha)
- RPL38 (ribosomal protein L38)
- RPS19 (ribosomal protein S19)
- HLA-A (major histocompatibility complex, class I, A)
- TUBB (tubulin beta class I)
- RPL31 (ribosomal protein L31)
- RPL36A (ribosomal protein L36a)
- TUBB4B (tubulin beta 4B class IVb)
- RPS29 (ribosomal protein S29)
- RPL37A (ribosomal protein L37a)
- LCORL (ligand dependent nuclear receptor corepressor like)
- RPS10 (ribosomal protein S10)
- MED13L (mediator complex subunit 13L)
- APBB2 (amyloid beta precursor protein binding family B member 2)
- SLC25A36 (solute carrier family 25 member 36)
- RPLP0 (ribosomal protein lateral stalk subunit P0)
- RPS15 (ribosomal protein S15)
- RPS16 (ribosomal protein S16)
- NOP56 (NOP56 ribonucleoprotein)
- BPTF (bromodomain PHD finger transcription factor)
- SMC4 (structural maintenance of chromosomes 4)
- RPS27A (ribosomal protein S27a)
- CNOT2 (CCR4-NOT transcription complex subunit 2)
- NF1 (neurofibromin 1)
- HSP90AB1 (heat shock protein 90 alpha family class B member 1)
- DIAPH3 (diaphanous related formin 3)
- ANP32B (acidic nuclear phosphoprotein 32 family member B)
- PDIA3 (protein disulfide isomerase family A member 3)
- FRAS1 (Fraser extracellular matrix complex subunit 1)
- LRRFIP1 (LRR binding FLII interacting protein 1)
- TBL1XR1 (TBL1X/Y related 1)
- VDAC1 (voltage dependent anion channel 1)
- NDRG1 (N-myc downstream regulated 1)
- MORC4 (MORC family CW-type zinc finger 4)
- PA2G4 (proliferation-associated 2G4)
- ANK3 (ankyrin 3)
- MGAT5 (alpha-1,6-mannosylglycoprotein 6-beta-N-acetylglucosaminyltransferase)
- RAD21 (RAD21 cohesin complex component)
- ANKRD17 (ankyrin repeat domain 17)
- KRT8 (keratin 8)
- RPS17 (ribosomal protein S17)
- ASH1L (ASH1 like histone lysine methyltransferase)
- GNPDA1 (glucosamine-6-phosphate deaminase 1)
- NFIA (nuclear factor I A)
- RPS23 (ribosomal protein S23)
